Set: CRCGN011_HEPG2_24H:C24
Species: Homo sapiens
Database: Harmonizome dataset Carcinogenome Chemical Perturbation Carcinogenicity Signatures
Description: mitoxantrone 0.63 um perturbation at 24 h in HEPG2 (Carcinogenome)
Set type: small molecule perturbation
Association: gene-small molecule perturbation associations by differential expression of gene following small molecule perturbation
Measurement: gene expression by L1000 assay

Increased expression (1000):
CDPF1, LCN2, POLD4, SUV39H1, ABCC5, E2F2, CIAO3, P4HA2, CASP2, PHKG2, CPSF4, IGFBP3, CARMIL1, ADGRE5, MMP2, BLCAP, GNAI1, MCPH1, CCDC92, MMP25, DUSP14, LMTK2, MTA2, TEF, PAX1,
DEFB126, LRP10, INPP1, KLHL21, ADGRF1, KCND1, NMUR1, GRIK4, ASIC3, SPATA31C1, IL1B, NME8, INSL6, CAPN11, HES2, MYH13, TP53AIP1, MSH4, HOXB8, HSFX2, SHH, SCRT1, PAQR5, IL36R, ALX4,
P2RX3, SLC22A2, FOXO4, TRIM46, MYLK, FOXD2, IFT54, ACOXL, FAM90A1, GCNT4, EMX1, RCVRN, MC3R, KIF26B, PRKN, MYH15, OMP, SLC26A1, PRICKLE3, SOX1, MAPK4, NEURL1, PCDHGA11, SLC2A11, PPP4R4,
FGF8, ZNF154, POU6F2, KCNK13, NR5A1, RXFP3, RAB40A, SDK2, PTPRS, SLC6A7, PLA2G2F, CCDC57, HSPB3, PADI4, CPLANE2, ZNF155, SPOCK3, PKD2L2, FBXL8, CBARP, FBXO24, PAX7, POU4F3, PAX9, XCR1,
GPR68, SPIN2A, GJA5, HEYL, IFNA6, FOXD3, GPR25, TRPC7, NGB, OR2H1, CEBPE, INTS3, HOXD10, SLC2A4, ZNF460, ZNF407, FOSL1, RGL4, KANSL1L, FAAP20, PHAF1, AGPAT4, LMAN1L, H4C7, ASB4,
CRX, MCHR1, OVOL1, CHRND, ARHGAP4, DOT1L, TGM3, PEDS1, PRH1-TAS2R14, ZIC4, LRIT1, RNLS, KCNH6, KNL1, AOC2, PLSCR2, KAT6B, SLC5A12, NTRK1, KCNQ4, ZNF821, BMP3, NEUROG3, ZNF79, OTUD7B,
RBMXL2, HOXD12, ZNF442, CASS4, STK32B, CHD6, NTN1, OCM2, CRISP1, WNT4, POU3F3, SEMA3D, OR10H2, GSC2, GCM1, FAM246A, LBX1, OPN1MW3, C5AR2, RHBDL1, CCDC144A, TRPV4, SPACA1, NRDE2, TCEANC2,
ADRB1, CRYBA2, PDE6A, NPY4R2, NEUROG2, PRDM11, TSSK1B, TGFB3, GPC1, HTR7, ARMCX4, PRDM9, H1-1, ZNF362, SSTR1, LRRC3, GABRD, CDH22, MOGAT3, APOBEC3F, PRKCG, TP73, PAPOLB, OPRL1, DUSP21,
NRG2, NLRP1, UCN, MROH7, SSTR5, STK10, ATXN3L, OPN1SW, MAGIX, DLGAP1, HS3ST3B1, GRK1, IL36A, ADRA1D, TTC21B, POU3F4, PBOV1, IFT140, KITLG, VEZT, GJA9, KL, NPHP1, OR7A10, DBF4B,
CACNA1B, SLC9A2, FGF22, ADGB, KLHL36, DMRT1, KRT36, ST8SIA2, SGCB, OR3A2, CACNG2, SLC7A4, KCNA2, CRYBA1, DCAF4, DRD3, AGBL3, FSTL4, ZNF343, NOX3, GALR1, CRYBA4, NEU2, PDHA2, OVOL3,
PLEKHH3, EFNA2, PTK2B, HOXA3, TEX12, GBX2, CBX7, HCRT, CDKL5, BRS3, HCN4, PCDHA10, MLLT1, KCNE1, KRT3, NTN3, JPH3, SLC34A1, ZPBP, ADAM20, PIWIL2, NPBWR2, OR1D4, OR2B6, ZNF81,
GNAT2, B3GALT5, DYRK3, GABRQ, ZNF225, TRPC5, ELOA2, GPR45, PPARA, PRKCQ, SLC25A30, OR7C1, AKAP5, IL12A, ADAM18, PCDHGA1, S1PR2, FOXB1, ULK1, WNT3, MCF2, KCNAB3, GPR50, GNG13, H2AP,
SPATA31A3, VHL, OR10C1, HCRTR1, ANKS1B, TAS2R7, PITPNM3, MSI1, CFAP46, SLC9A3, GPATCH2L, KHDC1L, FN3K, GRIA4, AVPR1A, HUNK, RAD21L1, SLC13A4, PAGE4, MAGEB3, OR3A1, RPE65, FSCN2, VENTX, DEPDC5,
MTRF1L, TSC22D3, SZT2, AGL, CACNA1E, ADAM7, HOXA6, FAABTP, GHRH, CLCN1, MLNR, EFCC1, PIWIL1, PLEKHF1, USP27X, SLC52A1, KCNV2, MS4A2, SLC6A11, OSR2, LYRM9, HID1, AIPL1, H3-4, GRIN2D,
ACOT11, SPATA1, MICALL1, EDDM3B, GP6, CDON, CCKAR, MAP3K14, CNTN6, ATP8B2, CPLX2, TMEM223, ZHX3, ROM1, GCM2, TAS2R3, HTR5A, FGF6, EDDM3A, NHERF2, KCNA10, GALR2, IFNW1, EMC10, ATP1B4,
CKMT2, ZNF780B, CNTN1, PSPN, AANAT, DNM1, FOXE3, DRD4, CRYGA, WNT7B, KLK15, UCP3, WRNIP1, SPATA17, MBTD1, MMP27, RAB40C, NKX2-8, SLC22A11, TBX5, UBQLN2, MVP, DOCK5, CYSLTR1, TPSD1,
IL26, ASMT, LRP1B, PPIL6, EDNRA, EMILIN2, CACNA1C, CABP2, H2BC11, OR7A17, ADCYAP1R1, PTTG2, OXCT2, KMT2D, ZNF80, DOC2B, MTNR1A, SIM1, ADCY10, IL4, LCOR, KRTAP2-3, CNPY3, SLC13A1, HOXB1,
ALOX5, GNRH1, ADRA1B, TAS2R9, STMN3, ATP2B3, SRY, ZBTB48, ZNF549, ZNF471, GNRH2, ATPAF2, IRGC, BMP15, B3GALT2, KCNH1, CYP11B1, ZNF778, NR0B1, ZNF440, SRD5A2, DGKB, ZNF75D, RELB, TEP1,
KSR1, FGF16, PRKCE, MAPK8IP3, S1PR5, LAMB4, TP53TG5, NRIP2, LMF1, GUCA1B, CHRNA4, IL9, GLRA1, CDH20, FFAR3, NFKB2, KIF25, DGKG, UNC93A, B4GALNT1, ACTL7B, TNRC6B, LINC02854, BRDT, AMELY,
GNAT1, SLC6A5, P2RX6, HTR3B, TNP2, SYNE1, ATP8B3, PRMT8, GSG1, GPR75, CDKL1, RAD52, AFF3, EHBP1L1, JAK3, NEU3, CCT8L2, CHRNA6, TSSK2, ASCL2, CSDC2, ST7L, TEC, OR2J3, PDE12,
HIC1, LMX1B, PTH1R, CNGB1, ZNF221, PKD1, CDY1, DHX58, TTC22, CYP4F11, FAT2, FRS2, GPX5, CIITA, PTCD1, RUSC2, ZSCAN2, DDX4, BDKRB2, CABP5, PRRG3, PAX8, TREH, SMR3A, GRIK3,
COL19A1, CCDC134, ASIC4, TMEM156, SOX30, TACR3, FOXL1, PLA2R1, SMAD3, OR5I1, TRPM6, CHRFAM7A, MKRN3, CRISP2, CCL24, DLX6, ZNF235, ARHGAP24, CHRNA10, DNAH2, LGI2, CDX4, ESR2, TRHR, NECTIN1,
SCN4A, SLC8B1, GJA3, SH3BP5, PPEF2, NDUFAF5, ADAM11, ITGB1BP2, OR2J2, TSGA10, QPCTL, LOC124903372, KISS1, HMHB1, PDE11A, TRPC3, OR2F2, DCAF1, AGTR2, RBPJL, DCAF13, ZFR2, TAF7L, KCNC4, S100A5,
CLDN14, ELL, NOL10, FGF12, CORT, OR2W1, GNGT1, CMKLR2, SHOX, ADAM29, GIPR, OR11A1, FPGT-TNNI3K, ABO, TAAR5, SGCA, RAPSN, HTR1B, FMNL1, NACA2, BRSK2, NR2E3, GRM7, FABP6, LGALS13,
RPGRIP1, PXDNL, VWA7, PAX2, COQ8B, PCYT1B, NPFF, WNT2B, RFX1, PRLH, AGRP, IFNA8, PAF1, IRS4, SCN2A, HAVCR1, ZNF391, ABHD8, XRCC3, NBEAL2, SOX2, MAPKBP1, CAPN1, PSORS1C1, NR2C2,
CACNG1, ZNF674, HOXA2, NHLH2, ELAC1, TAS2R4, MMP26, DAZL, MAGEC3, CD9, CCDC87, MROH9, AKAP3, ATOH1, SIRT4, CACNB4, PRSS50, KRTAP5-3, MED9, CCDC70, MAP1LC3C, LOC124906741, SCN7A, KLHL1, SCIN,
GLP2R, GAA, ADARB2, OSGIN1, COL14A1, PIK3R3, DGKQ, BUB1B-PAK6, BCL2L10, NRXN1, CSNK1G1, SOX14, LHCGR, NANOS2, CNTFR, RFPL1, HSD3B2, ENTPD2, OGN, CNOT4, SHC3, MTSS2, MAP4K2, OR1A2, PARP11,
HOXC13, ZNF467, OR10J1, TESPA1, ZBTB7C, GALNT8, KCNJ9, ST8SIA5, IL13, KDM6B, ADAMTS8, PORCN, OR2B2, SP140, GHSR, TCAP, MGAM2, SIGLEC8, CATSPERG, KIF24, TBX10, PHEX, GPR87, CWC25, AFDN,
ZNF506, INSRR, COL4A1, CNKSR2, JPH2, KIAA0040, TAS2R13, OR10H1, GPER1, RSPH14, IFNA1, ETV2, MPIG6B, CLBA1, CASR, PRKAG2, NOTCH1, SCT, SPAG8, KANSL3, DEF6, ARL15, PDE7B, PPP1R37, COLQ,
PRKG2, CYTH1, EHMT1, CALCR, ZNF749, TRAPPC14, CHRM5, KLHL29, EXOG, TIGD6, GABRA3, YIF1B, GRAPL, PACC1, FCHO1, MTMR7, FSHR, VSX1, NEUROD2, NRL, TNFSF9, CD37, KANK3, TULP1, DGKE,
AVPR2, GRIK1, SH3TC2, PAX4, ADAM30, SPICE1, FMNL3, TAB1, NKX6-1, PRKACG, PPIAL4H, PDE6H, ZNF671, ZNF585B, PHF14, FRMPD4, KERA, RBP3, SPTBN5, DNAAF8, PHF13, ETV3, OR1E1, ADRA2B, SSTR4,
TLR6, CPT1A, ULBP1, TEX28, PCDHGC3, STON1-GTF2A1L, INSL3, CHRNB4, FOLR3, PSTPIP1, CALML3, DAGLA, USH2A, KCNIP2, CNTNAP3B, RAD51B, SLC25A31, BNC1, BTK, EGF, PRAMEF12, HSD17B3, KRT12, CELSR1, SAMD4B,
CRB1, RNF17, PDE6C, AKAP4, ATF7, PARD6B, ATP2A1, THPO, SUV39H2, CYTH4, SLC5A2, DOK3, OPRM1, PTGER3, GPR173, RNF32, TSPAN2, CCL1, BMP10, EAPP, SLC15A2, SLC22A13, TCP10L, PRKAA2, ACAD10,
ANGPT4, POM121L2, PHKG1, MAFK, ADGRB1, ADAMTS6, PPP1R3A, LARGE1, ZNF34, BTNL2, GABRR1, SLITRK2, TRIM49B, IKZF4, IL17F, CATSPERB, BEND5, ZNF234, GPR4, ADRA1A, HTR1D, LOC100996750, PPARGC1B, TTLL3, CRYBG2,
GPR135, PRDM8, CASQ1, KCNC1, HNF4G, ZNF157, PTGS2, HOXD9, PLA2G2E, POU6F1, A4GALT, GLRA2, AMHR2, TANC2, MYF5, SYNPO2, ABCD1, TLL2, LHX5, KRT13, NSUN7, REM1, KRTAP1-3, OSBPL7, TSKS,
SLC10A2, SNAI1, MYBPC3, TNMD, MMP24, LTB4R, GTPBP10, GLI2, GRM1, LOXL1, SLC35F6, MAN2B2, APBA1, TRPC4, CRYGB, PRKG1, APOBR, ADAM22, AP4E1, ANKFY1, MAGEB4, TDRKH, EXOC6B, CAMK2A, SCN11A,
PLAAT2, TGFB1I1, PCDHA2, WNT1, MTMR10, TBX1, SYK, NPAS1, TEX13A, BACE2, CCDC33, EPB41L4A, ZBP1, NEB, PPP1R2C, CYP2R1, GRIN2B, SLC5A4, AFF2, DLX4, EPHA5, PRDM5, PGM5, IL9R, THAP7,
HOXA4, ANKRD34C, CDH8, IMPG1, PGK2, AJAP1, ARHGAP25, SPATA6L, SEMA6C, CCDC40, RFX2, PCDH11X, DGKI, AMELX, GPR17, GJB5, GRM2, KCNJ14, IZUMO4, PTGER1, LSAMP, VN1R1, CNGB3, CYTH3, KRI1,
GLRA3, SPON1, CCDC121, NPVF, SMR3B, ASB1, GNAT3, OR7E24, OR2F1, DCAKD, GHR, NYX, LRTM1, SLC13A2, TBR1, IBSP, ZNF507, FAM135A, OPRD1, TRIM5, CDK5R1, DNAAF3, NOVA2, HTR1A, DRD5,
DDO, SNTG2, CCDC177, A4GNT, S100G, WDR25, MYH1, CYLC2, CYP21A2, MPL, MAGEB1, FBXW10B, PHF24, GLI1, TREX2, CD101, MTMR3, EFNB1, FAM53B, KLHL35, GSTA3, HOXD3, PCDHA3, AMOT, CNPY3-GNMT

Decreased expression (1000):
PSMG1, TCTN1, FABP5, SLC5A6, KDM3A, MRPS2, PYCR1, EIF4EBP1, BLMH, CEBPA, CDC20, ETFB, DHRS7, ADI1, RPIA, PLK1, PSRC1, UBE2C, CDKN1B, HADH, AURKB, G3BP1, USP1, PCK2, PSME1,
POLR2I, MELK, CUTA, PUF60, FDFT1, CNDP2, CCNA2, ABCE1, GNAS, B4GAT1, TARBP1, AKR7A2, HMGA2, PLEKHJ1, ITGAE, YKT6, LSM6, ZW10, NUP85, PUM3, LPGAT1, HSD17B11, LBR, CDK4, C5,
THAP11, GFUS, CHEK1, PCCB, ENOPH1, ANAPC1, SEH1L, HMGCS1, GET1, NR1H2, GLOD4, HACD3, SLC7A5, GCSH, SNX6, NUCKS1, APOH, STMN1, ITIH2, MRPS16, GTPBP8, TFDP1, TLE1, C2CD5, LOC112694756,
PLIN2, PRCP, NAE1, IARS2, EBNA1BP2, TOP2A, PEBP1, ZWILCH, RPN1, TM9SF2, HEATR3, NUP93, MTHFD1, ATIC, PKIG, HSPA5, DNM1L, SRMS, UGDH, TMEM208, CCT4, DEK, MANF, CRYZ, POLE2,
SNRPC, NOLC1, TSPAN4, NNT, ACOT9, BST2, CPB2, FAH, EXOSC8, CENPE, STOML2, GOLT1B, AURKA, IFRD2, KIF14, DPH2, CBFB, WAPL, MYL9, TXNDC5, THOC1, SESN1, PSMB10, GFPT1, BIRC5,
PECR, SLC2A6, MRPL12, KIFC1, TIMM9, NUDT21, TRAK2, SERPINA7, USP14, YARS1, MRPL35, LAP3, SPCS1, APOC1, SAE1, NAV2, USP39, MLH1, AHSG, NES, ELAVL1, APH1A, PIK3R4, ADNP2, HMMR,
GAR1, COASY, NEK4, SUCLG2, DECR1, APOB, PTTG1, RBM7, P4HA1, RNASE7, MSMO1, STAMBP, FGFR4, DARS2, WDR18, MYDGF, TCERG1, NELFB, SCCPDH, NFIL3, CCT7, PNPLA3, EIF3CL, PAICS, ANXA5,
ECD, ALG9, NUP133, AMBP, ALG8, MTRR, PPA2, ACAA1, MRPS27, TMEM50A, TM9SF3, APOA2, NANS, GABPB1, NCK2, APRT, HNRNPF, SDF2L1, CD320, EPRS1, MGST2, MRPL23, DHX15, APOC3, UCHL5,
POGK, LSM5, GNAI2, DAZAP1, SOAT2, CNOT7, HSPD1, FIRRM, RPP30, NUDC, MRPL3, DHCR24, MRPL19, SEC61G, HNRNPM, TMEM33, SDHB, SH3D19, AGMAT, CMC2, ASAH1, HAT1, VAT1, EEF1E1, PXMP2,
TES, SS18L2, GINS2, SIGMAR1, LZTFL1, PTPN1, NOAZFP, AXIN1, SERPINC1, AASDHPPT, GGCT, SNRPA1, ANP32B, IPO5, APOA1, UBP1, PNO1, DSG2, SHMT2, MPZL1, TMEM45A, MSH2, KIF15, PHF10, CCT5,
TIMM13, CLPX, IMPDH2, ACY1, KHDC4, CHD1L, GPM6B, TOPBP1, TMED10, PDIA6, ATP1A4, AKR1A1, RBM39, VPS4A, CASP3, PTBP1, BRD7, SMARCC1, NUP62, HEATR1, PSMA1, TOMM6, CIRBP, ACSL3, HACD2,
SEC16A, SNRPD2, NCAPH, PPIB, GLRX2, UAP1, COPB1, CEP57, HERPUD1, SLC25A46, HNRNPA3, HPRT1, NDUFS7, HSP90B1, TFAM, LOC124907782, AZGP1, VAPA, PIGN, MAP2K1, DNMT3A, MPHOSPH6, PGM1, SMCO4, YIF1A,
PHGDH, FXN, RAD21, GNL3, MRPL39, RTRAF, MCM6, THOC7, AGPS, TIMCC, MAGOHB, ETFA, GOLGA7, PTTG1IP, IGFBP1, CENPA, DCPS, NOP14, UCK2, SUZ12, TFG, PMPCA, DNAJC3, SNRPF, FNBP1L,
SSRP1, UBE2V2, HINT1, PROS1, MCM4, WDR12, CALM3, TNPO1, SERPIND1, AARS1, DUT, CX3CL1, ELOVL6, NDUFS6, RGPD2, FIS1, HMG20B, NCAPD2, IST1, MRPS35, SLC25A32, CCNB1, FOXM1, S100A4, EXOSC9,
MTDH, SRSF2, AHCY, PABPC4, MAT2A, TPX2, DAG1, RAN, VKORC1, LRIG1, EIF2B4, SAA4, NUP155, GNG5, POLR2G, WASF3, UNG, PLCXD1, ENY2, MEX3D, TTC27, SRPRB, CRABP1, EML4, NAT10,
ARL6IP1, TIMM23, MYC, GUSB, S100A8, HPD, SEC13, CDKN3, MRPS18A, TTLL12, CDCA8, MAD2L1, TRAPPC6A, ACOD1, UCHL3, SEC24B, LSM3, ASPM, FUS, SETD6, AK4, TMEM97, FBF1, YARS2, HNRNPK,
ZNF26, LTA4H, ATAD2, DNAJA1, NDUFV2, DLGAP5, DTYMK, GAMT, GOLGA8N, GGH, CCND3, PSMA3, PGLS, MTHFD2, MALT1, VPS26A, NDUFC1, CSE1L, PSMA5, INHBE, APEH, DDX50, AGO2, LYPLA1-TCEA1, ANXA7,
MT1E, ARCN1, TXLNA, SEC24A, GINS1, SHTN1, DDX19A, BORA, HMGCR, HSPE1, POMK, SRSF7, PDCD6IP, ZFAND1, CDK1, NME1, DENND10, WDR82, WEE1, DCTD, ORM2, DDX46, MTMR2, MOSPD2, ISOC2,
NDUFB6, ICE1, SPDL1, CLNS1A, LMNB1, RRM1, GARRE1, PARG, PON3, STUB1, MIS18A, BYSL, PSMB6, SEC61A1, HYAL2, NUP54, PLOD1, SLC9B2, CALR, ATP5F1A, PUS7, AKR7A3, STAU1, FGL1, DNAJA3,
KARS1, PCBP1, OSBPL8, SARS1, SOAT1, DCP1A, FGG, SLC39A7, DEPDC1, PDIA3, ANAPC5, RUVBL2, MRPL4, SNX4, PLPBP, CAPN7, UQCRQ, NVL, NFKBIA, IARS1, GCN1, XRCC5, XRCC6, QARS1, GLO1,
CHFR, DNPH1, FOS, ZNF593, TERT, CAPRIN2, NDC1, RFC2, AFG3L2, NSG1, DDIT4, SLC6A14, GALP, TMEM123, GPX4, IMP4, USP4, USO1, PIPOX, SCGB2A2, PDF, TMEM214, LARP1, PLS3, TMEM248,
PA2G4, PSMD14, ATP5MC3, KDSR, METRN, KANSL1, C4BPA, SRPRA, DUSP6, DNAAF5, LOC102724560, C4BPB, TIMM8B, DLAT, KPNA3, GTF2E1, TAF1D, XPO1, DYNC1I2, QTRT1, SPCS3, PDHB, FGA, TRMT5, CIAPIN1,
CERS1, HNRNPR, IGF2BP2, DNA2, DDX1, SSR1, MCUB, AGA, PBK, PDIA4, PRDX5, TMEM126B, BCS1L, MT1H, USP6NL, SLC2A4RG, ASGR1, ERP29, NUP37, ENO1, CDC6, POLR2E, SLC25A13, REXO4, DDX10,
EIF4H, RUVBL1, PFAS, MAIP1, NCOA4, MLEC, CDCA3, CTSC, ENTPD6, PPP2R3C, RBM14-RBM4, GORASP2, EPB41L2, NUP98, CALU, DYNC1LI2, P2RX5, PSMD6, ZCCHC2, PARK7, POLD3, ARL2, SARAF, TYR, ISOC1,
ITIH3, ZNF83, COLGALT1, POLD2, MRPL16, HNRNPDL, TASOR, EIF3B, TKT, MT1G, APOE, GMPS, ANG, HSD17B12, ALG3, GATAD2A, MTIF2, PPA1, PM20D1, NDUFS4, TCEA2, SLC25A15, SLIRP, PPIH, PYROXD1,
CERS2, RNF38, SF3A3, ENTR1, MRPL17, NARS2, FABP1, DDAH1, CLIC4, AIMP2, CENPN, UTP20, SYNGR2, PRDX4, MARCO, SALL2, ITGB2, RFC4, ZNF22, GCC2, NARS1, QDPR, MYH10, MTARC1, UBA2,
CXADR, KCMF1, GPATCH8, NFYB, PMVK, CKLF-CMTM1, OIP5, MRPS17, ATF6, DONSON, AHCYL1, ALG5, TUBB2A, SASH1, DSCC1, FANCF, POGLUT1, GALNT1, CTNNAL1, NT5DC2, CYB5A, SERP1, UBB, NCK1, U2SURP,
ATAD2B, LOC124905557, SAMM50, TFPT, ASS1, CRELD2, SMPD4, HAUS3, CYP51A1, CDC27, TMED5, ITGB5, SRSF8, PPID, HAMP, TUFM, CANX, MRPS7, NPM3, ALDH9A1, LGALS1, CMPK1, DHFR, VRK2, PEG10,
THYN1, MRPL58, NEK2, UXT, REEP5, RAB27A, CEMIP2, GOT2, ELOVL2, AACS, ARMCX6, S100A9, NHP2, CLPP, TUBB4B, SPAG16, ARF4, KEAP1, GTF3C3, ARFGEF2, P4HB, EXO1, SERPINA10, RABEPK, DFFA,
VPS35, FBXO7, ELOF1, DPYD, HNRNPAB, GLDC, TRIP4, CHI3L2, MT2A, LMAN1, CHKA, CLUH, UGP2, TTC19, TOMM34, PSMA7, CCNB2, MLPH, MT1X, IPO7, PMS1, GATB, MAGED4B, MMD, KIF11,
MRPL15, HSPH1, RRP15, ETS1, CHMP4B, CUL5, MPST, LRRC47, LSM7, UBIAD1, LANCL1, ASPSCR1, SCAP, ESD, QPRT, CPVL, HSPBP1, TMED2, ILKAP, ANAPC10, TIA1, EMC8, DHX29, DNAJC9, AIMP1,
UBAP2, GRPEL1, PDXDC1, F9, LY96, SMURF2, TCTN2, DNAJC15, TRIM36, TAGLN2, SLC19A2, NDUFS5, CAMLG, PSMB2, FANCI, MTTP, RIOX1, WARS1, TBC1D4, SLC35F2, LDLR, SDHC, MPHOSPH10, MLANA, GBE1,
MYCBP, PPIP5K2, CTCF, DCK, FBP1, SDCBP, RBBP4, GMPPA, SRPK1, ARGLU1, FUBP3, NOL11, PARN, SRRM1, EI24, FTL, POLR3K, UNC50, CDC5L, SLC27A5, ARID5B, PUS1, MZT2A, NENF, A1CF,
PPRC1, RGS2, MRPS30, GGCX, DNMT3B, GPR143, AAMP, TRIM27, MGLL, POLR3E, RPN2, BAAT, RPS6KA3, MSN, SPCS2, LAMP5, TMX1, TDP1, PIK3C2A, UQCRC1, DHX9, GRHPR, PUS3, EXOSC10, PPP1R8,
ATMIN, SREK1, HPX, NCAPG2, ACP6, RIOX2, BET1, MRTO4, SKP1, MAGI1, NDUFC2, BIN3, POLR1A, SLC2A10, MED28, EIF6, NIT2, VCP, EIF3H, CNPY2, TRMT61B, TDO2, ARL6IP4, PXMP4, FKBP11,
PPP1CC, AHCTF1, ANKRD49, PPDPF, DUS1L, HSPA9, RAB32, STK16, CDC16, TOMM70, APLP2, CFI, LAS1L, PCM1, NDUFAB1, SHQ1, ORM1, CFAP20, MED8, ATP6V1B2, VDAC1, TRIM44, BZW1, RANGRF, STARD7,
SYCP2, LYPLA1, SCD, PTGDS, GLYAT, PTDSS1, SUPV3L1, SEZ6L2, RALY, RPL36, SERBP1, CYP2A6, SMARCA5, LNX1, NCKIPSD, NKAPD1, NME2, HNRNPH3, TIPIN, LOC102724594, SNX5, FEN1, PLP1, SF3B3, ZDHHC7,
FANCG, SPAG4, EIF2D, MZT2B, SMIM40, USP13, PTCD3, SLC39A14, DCXR, SRP72, RPS2, DBF4, NSMF, ATP5MC1, LRRC40, CCT6A, GSTM2, DNAJC5, PPP1R13L, SPTLC1, TRAPPC2L, UPP1, BRD3, PPP2R2A, GPN1,
CMTM6, IMMT, EXTL2, RFC3, NCAPD3, CCNH, MAPK6, HSD17B7, NETO2, ORC6, RLIG1, KRT10, CLTA, TJP2, GARS1, SNRNP40, RETSAT, THOP1, ZNF268, WASHC5, AHR, MARCKSL1, UNC13B, PLSCR4, STIP1,
MTFR1, LAMTOR2, ATP5F1D, MRPS10, PJA2, MTPAP, MAGED1, RTN3, MNAT1, EIF4G1, NDUFS1, TOMM20, AGPAT1, SPHK1, SDAD1, RNMT, ESRP2, ADGRG6, ENDOD1, COX17, RPS17, RELN, PTPN11, RPS11, ZMIZ1
